Organism: Homo sapiens
Source: Harmonizome dataset CM4AI KOLF21J CRISPRi Gene Perturbation Atlas
Set type: gene perturbation
Association: gene-gene perturbation associations by differential expression of gene A following perturbation of gene B
Measurement: gene expression by RNA-seq

Increased expression (317):
FEZF2, TYRP1, GREB1L, FCRLB, GPC3, DLX3, TBX3, ALAS2, TMPPE, DLX5, WNT9B, LHX5, VAX1, DLK1, TNFSF4, MLC1, LEKR1, ELF5, SGK2, ZNF503, EPHA4, CCDC27, PLXNB3, SIX6, CD200R1,
DRD2, CADM1, MUSK, ADAMTS6, SLC30A2, CASP5, HLF, BNIPL, KLRK1, CD3D, CD163L1, NDST4, DDN, EHBP1, TM4SF20, HBA1, OR2J3, CD1C, GABRA1, PRTG, GSTT2, ITIH3, NPS, ENC1, DHRS9,
PITX2, AREG, OR6B1, IRX5, MAGEC3, C5orf46, LGALS2, TRPC5OS, UGT1A1, SPINT3, ANKRD34A, TRPV5, BSX, TNFRSF9, ZNF557, TNS4, GLIS3, PSCA, LGI1, LBX2, FOXG1, SMIM39, TASL, MATCAP2, SMIM40,
HTD2, CEMIP2, PHF24, MRTFB, DEFB108B, CLDN14, CAPN9, SCEL, CBY2, NFILZ, TMEM270, SPMIP7, SPATA31H1, ERLN, ADAMTSL4-AS2, NOTCH2NLB, LOC124906010, SPAAR, AKAIN1, ARMH1, LHFPL7, EZHIP, VGLL1, VGLL2, TCERG1L,
TLR4, LRIT3, CYP3A4, MSX1, CBLN3, CLEC3A, TNFRSF17, CLDN2, OAS2, ACOT4, CD300LG, AWAT1, ATP2B3, C9, STMN4, DPP7, FOXN4, RSPH4A, NEBL, ZNF705D, SDR16C5, ROPN1, ASIC3, LRRC72, LRRC70,
SIX3, MAGEB17, APOC4, ALDH3B2, FIBIN, ODF1, BAHCC1, TMEM139, MUC15, ISLR, ISL2, RGCC, TDRD10, TAS2R50, SLC40A1, VAX2, GFI1B, PAMR1, GRIN1, GSTT2B, AQP7, GLOD5, NOX1, CYP1A1, HOPX,
ANKS4B, FBXO47, CCNI2, MYADML2, ROS1, SPTA1, MEIS2, WNT10B, FKBP1C, SLC36A2, GOLGA8T, LPAR1, QRFP, PLCD4, DYNLL2, SPATA9, PTPN20, LRP2, SLCO2B1, ITGAM, SRSF12, SMIM17, DLX6, NT5C1A, ART4,
GREM1, SUN5, ERP27, FLG2, CIB4, GPBAR1, FGF17, FCAR, GALNT15, LRIG3, XCR1, DCAF8L2, SLFN12L, ACSM4, CMPK2, AMER2, C5AR2, FUT3, DPP10, IGFBP5, SEMA5A, LIX1, GABARAP, CD247, QPCT,
NPB, SCARA5, GPR68, MECOM, MAF, MAP7D2, CDK14, LEMD1, NRARP, ITGB8, GPR173, RC3H2, EPHA5, NCALD, RWDD2A, TEAD1, FRS3, TLE4, MED27, PDE5A, ITGB3BP, CDH8, BCL2, DGLUCY, SVIP,
RTL9, IGDCC4, UGGT1, ARMH4, UNC13B, LRRC4C, IKZF2, COL4A6, SEMA6D, PEX3, CCND3, MAP1B, PTGER3, KRCC1, FHOD3, HES2, CASK, AR, RNF213, SEMA4G, SFT2D3, ZNF282, SCARB2, ID2, CNKSR1,
CCDC102B, PRICKLE1, PTN, FBN2, CAPN14, HNRNPLL, MPDZ, FEZF1, SYCP2L, SDCCAG8, HESX1, CAV1, PRKN, FZD5, MAP2, CUX1, GPR161, SALL1, HGSNAT, DHRS13, CCDC22, PCDH7, THUMPD2, CDKAL1, USP40,
SHC3, KCNMB4, PALLD, TMSB4X, ZFHX4, SCLT1, SLC1A1, FAM110A, SYNDIG1, ERBB4, RGL1, PDE10A, NAPEPLD, GAD1, RIPPLY3, PHLDB2, SHROOM3, FZR1, TAF15, MROH1, PLEKHG1, ZNF439, TMEM54, IRF2BPL, TAP1,
ID4, WASL, MYL9, COQ6, PPP1R1C, PACC1, SVIL, ACYP2, SLIT2, FKBP7, SOX5, NEDD9, TOX3, ZBED3, DDX17, NDUFAF3, ZNF302

Decreased expression (155):
MUC16, TNFRSF25, PFN4, DNAH8, HPD, LAMA4, CFAP52, CPSF3, ZMYM3, OR51I2, PARP15, SURF2, ZAR1L, PDF, PXT1, SPATA33, TRMT2B, GP1BB, ICAM4, PSD2, ENG, LOC390937, ERAS, CD9, SERPINA10,
HGD, TNFSF15, DCUN1D5, DNAJC5G, SEMA5B, SYT12, B3GALT2, TFRC, ATAD3C, CH25H, TEX29, MRPS6, TMEM31, P2RX1, BMAL1, NPFFR1, SPDYE9, AGAP2, TBX10, CFAP276, TSPAN16, ZNF511, MDGA1, CIMAP2, NIBAN3,
SLC11A1, EXOSC1, TEDC1, GRK7, CHCHD3, ODF2L, NUDT9, MTRFR, ZNF747, OPN1SW, ARAP1, ZCCHC3, FNIP2, ICAM3, KCNG3, DHRS3, DBR1, ANKRD29, VWA1, HYAL3, SARDH, LETM1, TPI1, HLA-E, SMN1,
RAI14, RPS3, CPSF4, ZFAND5, MRPL20, BAG6, INCA1, GIPR, JPH4, CD36, UNC13A, ERVK3-1, CCDC141, PCBD2, NAALADL1, CTSV, TMC4, PTPDC1, MCMDC2, UBE2I, ARHGEF1, ZFAND2A, HADH, DGCR6L, CD24,
C17orf67, FOXO1, THAP5, DGKA, PLSCR4, RND2, BAG4, TAF13, JPT1, ASPSCR1, SNRPN, PIGU, SCRIB, ST14, IMPA1, PSMD8, OXA1L, HUNK, CHIC2, DGCR2, PDS5B, POLRMT, INSR, TOMM20, PTPRA,
IRAK1BP1, TNPO3, ENTPD6, POU5F1, APOE, PLEKHH3, DSE, PAIP2, MMP16, MSN, NSA2, TIPIN, MYG1, SPATA2L, ZFP91, DUSP7, SPOCK3, PLPP2, DNAH12, DPRX, PRKAR1A, EPHA2, IKBKG, ICA1, C1S,
VCP, FAM156A, SIAH2, IFT88, OGN

Set: ZNF521
zinc finger protein 521.  (NCBI Entrez Gene Database, 25925)
